Gene set: (-)-atenolol-3067
Species: Homo sapiens
Database: Harmonizome dataset CMAP Signatures of Differentially Expressed Genes for Small Molecules
Set type: small molecule perturbation
Association: gene-small molecule associations by differential expression of gene following small molecule perturbation
Measurement: gene expression by microarray

Increased expression (99):
ABAT ABCC9 ACACB ADAMTS13 ALDH1L1 ALDH5A1 ALG12 AMPH ANTXR1 APOBEC2 ARL3 ARMC9 BTN2A2 CACNA1I CASZ1 CBR3 CCDC106 CCDC57 CD40LG CDON CGA CHMP6 CLSTN2 CNGB3 COL5A2
COMT CYP2A6 DHODH ECE1 EDA EDRF1 EGR2 EGR4 EPB41L5 FBN1 FBXO22 FGF23 FRMPD1 FRMPD4 FST FUT6 GDF2 GOSR2 GPC1 GPR15 H1-0 HEXIM1 HPGD IFITM1 IFT27
IL33R IQSEC1 ITGB3 KRT9 LTBP1 MAPK7 MGAT3 MUC1 NAA80 NALF1 NCKIPSD NKX3-2 NPAS3 NR4A3 OAS3 OMG P2RY6 PAK4 PCDH12 PDLIM4 PHF8 PIMREG PLA2G4C PNPLA4 PRB3
PRSS53 PTPN11 RAB3A RAMP1 REM1 RHOBTB3 SDHB SH3BGR SLC4A5 SLC6A2 SLIT2 SMURF1 SPRR1A ST3GAL2 TAOK2 TAS2R1 TFAP2A TNP2 TRBC1 TSC2 TTLL5 XDH ZFHX4 ZNF444

Decreased expression (96):
- SPIDR (scaffold protein involved in DNA repair)
- SPINT1 (serine peptidase inhibitor, Kunitz type 1)
- ZNF134 (zinc finger protein 134)
- LOC390998
- CLEC2D (C-type lectin domain family 2 member D)
- HS1BP3 (HCLS1 binding protein 3)
- RPAIN (RPA interacting protein)
- PMCH (pro-melanin concentrating hormone)
- ZNF280B (zinc finger protein 280B)
- ZBTB25 (zinc finger and BTB domain containing 25)
- MAP3K7CL (MAP3K7 C-terminal like)
- PDGFRL (platelet derived growth factor receptor like)
- C5AR1 (complement C5a receptor 1)
- STBD1 (starch binding domain 1)
- ISG15 (ISG15 ubiquitin like modifier)
- FMO4 (flavin containing dimethylaniline monoxygenase 4)
- GGTLC1 (gamma-glutamyltransferase light chain 1)
- GPR3 (G protein-coupled receptor 3)
- FHIT (fragile histidine triad diadenosine triphosphatase)
- MAGEH1 (MAGE family member H1)
- SHPK (sedoheptulokinase)
- DDX31 (DEAD-box helicase 31)
- R3HCC1L (R3H domain and coiled-coil containing 1 like)
- KYAT1 (kynurenine aminotransferase 1)
- MRM1 (mitochondrial rRNA methyltransferase 1)
- CTAGE9 (CTAGE family member 9)
- ANXA3 (annexin A3)
- PRAF2 (PRA1 domain family member 2)
- GSDMD (gasdermin D)
- CENPT (centromere protein T)
- HSPA4L (heat shock protein family A (Hsp70) member 4 like)
- SLC8B1 (solute carrier family 8 member B1)
- NACA2 (nascent polypeptide associated complex subunit alpha 2)
- COLQ (collagen like tail subunit of asymmetric acetylcholinesterase)
- C8ORF60
- TFAP4 (transcription factor AP-4)
- CTDP1 (CTD phosphatase 1)
- DENND1C (DENN domain containing 1C)
- CRYL1 (crystallin lambda 1)
- RFXAP (regulatory factor X associated protein)
- RPAP1 (RNA polymerase II associated protein 1)
- TRIP10 (thyroid hormone receptor interactor 10)
- TRPV1 (transient receptor potential cation channel subfamily V member 1)
- SP140 (SP140 nuclear body protein)
- SETD1A (SET domain containing 1A, histone lysine methyltransferase)
- ZBTB3 (zinc finger and BTB domain containing 3)
- CBY1 (chibby 1, beta catenin antagonist)
- SLC16A4 (solute carrier family 16 member 4)
- MON1B (MON1 vesicular trafficking associated B)
- GIN1 (gypsy retrotransposon integrase 1)
- NECAB3 (N-terminal EF-hand calcium binding protein 3)
- TGFBRAP1 (transforming growth factor beta receptor associated protein 1)
- G6PD (glucose-6-phosphate dehydrogenase)
- SKI (SKI proto-oncogene)
- FOXO4 (forkhead box O4)
- TOR4A (torsin family 4 member A)
- KIF24 (kinesin family member 24)
- GPATCH3 (G-patch domain containing 3)
- XYLT2 (xylosyltransferase 2)
- MAST3 (microtubule associated serine/threonine kinase 3)
- GPR27 (G protein-coupled receptor 27)
- FCGR1A (Fc gamma receptor Ia)
- AUH (AU RNA binding methylglutaconyl-CoA hydratase)
- CXCL2 (C-X-C motif chemokine ligand 2)
- RNF122 (ring finger protein 122)
- IER3IP1 (immediate early response 3 interacting protein 1)
- IMPDH1 (inosine monophosphate dehydrogenase 1)
- ASPN (asporin)
- DHX38 (DEAH-box helicase 38)
- CD320 (CD320 molecule)
- RWDD2A (RWD domain containing 2A)
- MAGEF1 (MAGE family member F1)
- NOL12 (nucleolar protein 12)
- ZNF10 (zinc finger protein 10)
- RECQL4 (RecQ like helicase 4)
- TSPAN13 (tetraspanin 13)
- ABHD14A (abhydrolase domain containing 14A)
- TPRA1 (transmembrane protein adipocyte associated 1)
- S1PR4 (sphingosine-1-phosphate receptor 4)
- CSRNP2 (cysteine and serine rich nuclear protein 2)
- PMP22 (peripheral myelin protein 22)
- NDE1 (nudE neurodevelopment protein 1)
- NPM3 (nucleophosmin/nucleoplasmin 3)
- QTRT1 (queuine tRNA-ribosyltransferase catalytic subunit 1)
- ADAM23 (ADAM metallopeptidase domain 23)
- H4C5 (H4 clustered histone 5)
- GUSBP3 (GUSB pseudogene 3)
- NAGPA (N-acetylglucosamine-1-phosphodiester alpha-N-acetylglucosaminidase)
- YY2 (YY2 transcription factor)
- TMEM177 (transmembrane protein 177)
- MXD3 (MAX dimerization protein 3)
- PBLD (phenazine biosynthesis like protein domain containing)
- OCEL1 (occludin/ELL domain containing 1)
- SIDT1 (SID1 transmembrane family member 1)
- IFITM3 (interferon induced transmembrane protein 3)
- TSPOAP1 (TSPO associated protein 1)
